# Investigating Interaction Pkhd1 Pkd1 GSE131277 3

Organism: Mus musculus
Source: Enrichr library RNAseq Automatic GEO Signatures Mouse
Set type: genes differentially expressed between conditions of a GEO RNA-seq study

Up-regulated or higher (250):
Ms4a4a, Ccdc88b, Ms4a6d, Galnt12, Msrb1, Wnt7a, Adora1, Hkdc1, Ankrd1, Rab20, Mcub, Sgpp2, Trpv4, Gm10420, Lilrb4b, Mkrn2os, Slc34a2, Klf5, Hip1r, Elovl6, Irf6, Piezo1, Dab1, Msr1, Hmcn1,
Adap1, Cyp4a12b, Cnksr1, Epb42, Golm1, Mov10, Plek2, Agrn, Atp6v0c-ps2, H6pd, Gpt2, Prss22, Dnah6, Adam8, Capn5, Aqp7, Slc9a9, Noxo1, Iqgap1, Tinagl1, Aldh1a1, Spmip3, Zfp185, Capn15, Llgl2,
Plet1, Mcoln3, Serpina10, TCTE3, Prkn, Il18r1, Bco1, Havcr1, Cblc, Naip2, Maff, Dnase1l2, Apobec3, Liph, Arhgdib, Amot, F2rl1, Cnmd, Fst, Rhbdf2, Lrrk1, Acot7, Hsd11b1, Mal2, Glo1-ps,
Cdhr2, Tpsab1, Niban1, Gjb3, Batf, Naip5, Zfp598, Igsf5, Aifm2, Slc7a4, Cdk18, Fanca, Susd1, Ugt8a, Kazn, Glo1, Gm14292, B4galnt1, Hhip, Aoc1, Btaf1, Ppl, Ttc39a, Atf3, Hsd3b3,
Aqp2, C5ar1, Scube2, Rps6ka1, Kcne5, Msln, Sting1, Gpr176, F3, Fpr2, Nlrp10, Gdpd3, Tram2, Vxn, Irf4, Slc44a3, Ablim1, Zmat3, Krt80, Olfml2b, Ide, Prss41, Dcdc2a, Tcp11, Rnaset2a,
Gmip, Myo1c, Chmp4c, Eps8l2, Akr1b8, Camk1d, Spaca7, Tmem181b-ps, Fyb2, Vgll1, Sprr2g, Camsap3, Btbd9, Oas1c, Misp, Klrg2, Muc1, Tacc2, Tmprss4, Ptpn14, Myof, Elmo2, Bcam, Gm6311, Dynlt1b,
Man1c1, Ccn1, Cd163, Ccl2, Arhgef4, Dynlt2a2, Foxj1, Mvp, Adra1d, Csf1r, C1qtnf3, Ugt1a2, Habp4, Gprc5c, Ank3, Rps2-ps10, Clca3a1, Bcat1, Hacd4, Hmga1b, Tdrd7, Sptlc2, AIM1, Abcc4, Ifit3b,
Nlrp1a, Btc, Anxa5, Rhpn2, Ermard, Abca3, Hif3a, Socs3, Itpr3, Epb41l4b, Rnps1-ps, Camkk2, Carmil1, Arhgef37, Sema4d, Gpr84, Ptprh, Cysltr1, Rab3d, Enkur, Bst1, Nol4l, Plekhh1, Col12a1, Styk1,
Sema3c, Pdpn, Gpnmb, Samd4, Rps2-ps6, Itgam, Noct, Gm17416, Itga3, Frzb, Gm11249, Gpd2, Fos, Ifitm1, Ankrd29, Slc23a3, Adam23, Syt12, Oplah, Aqp4, Slc10a2, Cgn, Tagap, Nrg1, Cttn,
Cfp, Acat3, Lif, Pitx2, Slc25a43, Pla1a, Masp1, Lilrb4a, Adh6a, Ms4a6c, Tacstd2, Vnn1, Pmaip1, Il5ra, Cfap65, Ms4a6b, Dapp1, Gas2l1, Fam3d, Mrtfa, Fgd3, Cftr, Lpcat4, B4galnt2, Aldh1a7

Down-regulated or lower (250):
1700010I14Rik, Abhd14a, Adarb2, Add3, Adgrb3, Adhfe1, AI413582, Akap19, Akirin2, Aopep, Ap4s1, Apoa2, Apool, Arhgef15, Arpp19, Ass1, Astn1, Astn2, Atp1b2, Atp4a, Atp5f1e, Atp5me, Atp5mf, Atp5mk, Atp5pb,
Atp5pd, Atp5pf, Atp6v0c, Atp6v1g1, Auh, Bambi, BC003965, BC028528, BC049762, Bhmt2, Bloc1s1, C1qtnf6, Ca11, Ca8, Cadm4, Ccbe1, Cd34, Cd59b, Cdkn1c, Cebpzos, Cela1, Cetn2, Chchd3, Chchd6, Chil4,
Chrna4, Cmbl, Cntn6, Col26a1, Col6a5, Commd1, Cops9, Copz2, Cox14, Cox16, Cox20, Cox6c, Coxfa4l2, Csad, Cxcl13, Cyp2j6, D8Ertd738e, Dcxr, Cr2, Dleu7, Dmgdh, Dnajc19, Dner, Dpep1, Dusp15,
Dynlt1a, Ebpl, Eci3, Edil3, Emcn, Fitm1, Fkbp11, Flywch2, Ftl1, Fxyd1, Gabrg3, Galnt9, Gata5, Gdf10, Gga2, Ggt7, Gimap6, Gm10221, Gm12338, Gm12481, Gm15590, Gm21988, Gm3650, Gna14, Gnal,
Gng11, Grcc10, Gtf2h5, H1f2, H2ac19, H2bc4, H3c14, Haao, Hacd1, Hagh, Hapln1, Hrc, Ift25, Igfals, Ing3, Isoc2b, Bri3, Jam3, Kcne4, Kcnj13, Klf2, Ky, Lamc3, Lamtor5, Lmo1,
Lmo2, Lpar3, Lrrc3b, Lum, Maoa, Mcrip2, Med21, Metrn, Micos10, Micos13, Mien1, Mogat2, Mrps16, Mrps21, Msrb2, Myl3, Myl4, Mymx, Nat8f1, Ndrg2, Ndufa5, Ndufb10, Ndufb4c, Ndufb5, Ndufc1,
Ndufs4, Ndufv2, Nhlrc1, Nkx3-1, Nphs1, Nrgn, Nsg2, Nxph4, Oaz2, Ogn, P2ry1, Paip2, Pcbd1, Pcdh1, Pde6g, Pebp1, Pfn4, Pierce1, Pkhd1, Polr2k, Ppp1r1b, Psg23, Pygm, Qdpr, Rab3b,
Rap1a, Rapgef4, Rasgrp3, Rasl10b, Rasl12, Rdh5, Rhbdl1, Rnaset2b, Rnf138, Rnf167, Rnf182, Rnps1, Robo2, Rps27a-ps3, Rsph3a, Serf2, Serpina1d, Serpine2, Serpini1, Shd, Slc13a4, Slc16a4, Slc22a2, Slc2a12, Slc5a2,
Slitrk6, Smco3, Smpx, Sms, Sms-ps, Snrnp27, Snx3, Sp110, Sp140, Speg, Spsb3, Sptssb, Srp14, Ss18l2, Ssu2, Syndig1, Sytl3, Tagap1, Tcim, Tiam2, Tm7sf2, Tma7, Tmem163, Tmem182, Tmem256,
Tpgs2, Trim63, Tspan3, Tspan7, Ube2ql1, Uqcr11, Uqcrb, Uqcrh, Uqcrq, Vkorc1, Vstm2a, Vstm2b, Vstm4, Wnt5b, Wtap, Zfp213, Zfp40, Zfp758, Zfp942, Zfp943, Zfp944, Zfp947, Zfp991, Zfp994, Zmat4

Study: GSE131277
